# Selinidin

Organism: Homo sapiens
Source: Enrichr library LINCS L1000 Chem Pert Consensus Sigs
Set type: genes differentially expressed after treatment with a drug or compound
Resource: https://maayanlab.cloud/sigcom-lincs/#/Download

Up-regulated or higher (242):
ABCF3, ADCY1, ADGRL2, AGT, ALOX5, AMOTL2, AMT, ANGPT1, ANKRD46, ANKRD49, ANOS1, AQP3, ARNT2, ASF1A, ASRGL1, ASXL2, ATMIN, BMP4, BTBD3, BUB1, BUB1B, C3, CA11, CADM1, CAMSAP2,
CASP10, CBR4, CCDC86, CCN1, CCN2, CCNA2, CCNB1, CCNB2, CD1A, CD40, CDC42EP3, CDC7, CDKN2C, CDS1, CHI3L1, CHI3L2, CHST15, CHST2, CLCA4, CLDN1, CLDN10, CLPX, COBLL1, COL3A1, COL4A3,
CP, CPE, CPOX, CPSF7, CSE1L, CXADR, CXCL6, CYB5R2, CYC1, CYP2A6, CYP4B1, DBI, DIRAS2, DLC1, DNAJA3, DOCK9, EDEM3, EFR3A, EIF3B, ELL2, EMC2, ENO1, EPB41L1, EPS8L2, ESPL1,
ESRP1, EXOSC4, EXPH5, EXT1, FASTKD1, FEN1, FGFR2, FGFR3, FKBP4, FUT9, FZD5, GABRP, GCC2, GCLM, GJA1, GPATCH8, GRAMD1C, GRB7, GRIA2, GRWD1, HBB, HMGCS2, HOMER1, HOXB2, HSD17B6,
HSPA8, ID1, IL1R1, ITIH5, KAZN, KIF20A, KRT17, KRT19, KRT23, KRT6A, KRT7, LBP, LITAF, LOX, LPAR6, LRRC37A3, LY6E, MAN1C1, MAP3K5, MAP7, MAPK1, MDFIC, MECOM, MEIS1, MEST,
MET, MLH1, MMP2, MPZL2, MRPL15, MRPS28, MRPS7, MSH2, MSH6, MTCL1, MTERF3, MTUS1, MUC16, NDFIP1, NFATC3, NOTCH2, NPEPPS, NPTX2, NUP85, NXN, ORC1, OSBPL10, OSBPL3, OXA1L, OXR1,
OXTR, P3H2, PAFAH1B1, PAX6, PBX3, PDGFRA, PEG10, PEG3, PERP, PHACTR2, PIP5K1B, PLA2G4A, PLEKHM1, PLK2, PLXNB2, PON3, POP1, PPFIBP2, PPL, PPP1R3C, PPP4R1, PRKD3, PROM1, PSMB5, PSME3,
PTPN3, PUF60, RAD21, RAF1, RETREG3, REV3L, RHOBTB3, RRAS2, S100A7, SAA4, SASH1, SCARA3, SCD5, SCGB2A1, SDC2, SEC14L1, SETD5, SGMS1, SHROOM2, SLC34A2, SLC6A14, SMAD1, SMAD4, SNX10, SOWAHC,
SPAG6, SPATS2L, SPON1, SPRR3, ST6GAL1, STEAP3, SUN1, SYNGR3, SYT17, TACSTD2, TASOR, TCIM, TCTA, TFAP2A, TFAP2C, TFRC, TGM2, TIA1, TM4SF1, TMPO, TMPRSS2, TMT1A, TNFSF10, TRIM2, TRIM29,
TRIM44, TSPAN12, TSPYL5, TUBB6, UBP1, UPK1B, USP7, VOPP1, WEE1, WNT5A, XPO1, ZBED5, ZEB1, ZNF264, ZNF274, ZNF318, ZNF638

Down-regulated or lower (242):
AAMDC, ABR, ACAT1, ACOT9, AGR2, AGTPBP1, AKR7A2, AKR7A3, ANKRD11, ANO1, ANO10, ANXA6, AOC1, AREG, ARHGEF6, ATP2A3, AZU1, BAG3, BBX, BCL11B, BCL2A1, BIK, BPHL, BPIFA1, BRD2,
C3AR1, CCL20, CCL21, CCL5, CD2, CD3D, CD52, CD69, CD81, CD8A, CD99, CDH17, CDK2AP2, CEACAM6, CFD, CLEC11A, CLGN, CLNS1A, COCH, COL6A2, COMP, CPA3, CREG1, CRIP1, CSF3R,
CSRP1, CST3, CST7, CTSG, CTSW, CTSZ, CXCL13, CXCL8, CXCL9, CYBA, CYBB, CYTL1, DACH1, DDIT3, DDIT4, DHCR7, DMBT1, DNAJB1, DNAJC12, DPEP1, DUSP2, E2F2, EFHD2, EGR3, EIF4EBP1,
EREG, ERG28, ESD, F8, FAM162A, FAR2, FBN2, FBP1, FBXO11, FCER1G, FCGRT, FGF13, FOS, FOSB, FYB1, GATA6, GCH1, GEM, GM2A, GMDS, GMFG, GNG11, GOLIM4, GPR137B, GRK2,
GRN, GUK1, GYPC, GZMK, HAL, HEPH, HMGCS1, HNRNPL, HSD17B12, ICAM2, ICOS, IDI1, IFI27, IFI6, IFNG, IKZF1, IL18, IL1B, IL2RG, IL7R, INHBA, INSIG1, ITM2A, JMJD6, KDM3A,
KDM6B, KLF2, KRAS, KRT2, KYAT3, LAMP5, LCP2, LDLR, LEFTY1, LGALS3BP, LGALS4, LMCD1, LRRFIP1, LSM5, LST1, LTBP1, MAFB, MAN2B2, MDK, MLF1, MLPH, MMP1, MMP9, MPO, MS4A3,
MSMO1, MT1F, MT1H, MT1HL1, MT1X, MT2A, MTMR11, MUC13, MUC2, MUC5B, MYB, NGRN, NKG7, NR0B1, NR4A2, NR4A3, NRN1, NSDHL, NSG1, NUPR1, NUTF2, OLFML2B, OSBPL1A, PAK1, PBLD,
PCK2, PCOLCE2, PDE4D, PDIA3, PENK, PHLDA2, PHYH, PIGT, PLAAT3, PLAUR, PLCB1, PLGRKT, PLN, PLSCR3, PMEL, PNKP, POLD4, POPDC3, PPARG, PSIP1, PSMB8, RELB, RGS2, RIPK2, RNASE3,
RPL36, RPS17, RPS26, RRAS, RRP12, S100A10, S100P, SCG5, SELE, SELL, SERPINB1, SERPINB2, SIX1, SLC12A2, SLC26A3, SLC75A1, SMAD2, SQLE, SRC, SRPX, SSR4, SULF1, TAF10, TECR, TENT5C,
TFF1, TFF3, THBS4, TLR4, TNFAIP3, TPD52L2, TSC22D3, TSPAN13, TSPAN8, TSPOAP1, TYRP1, UPP1, VAMP1, WDR7, YPEL5, ZEB2, ZNF91
